# EZH2 (DataSet_03_324)

Organism: Homo sapiens
Source: KnockTF
Method: differential expression after knockdown or knockout of a transcription factor or cofactor; direction is not given

Most changed genes, in the source's order (500):
PI3, ANKRD1, CAV1, CST6, CALB1, TNNT2, ZBED2, PRELID1, NEURL1B, DHRS2, ENDOU, CILP, SCEL, FAM25A, NME4, NTF3, TNNC1, GPX3, CDKN1A, RASD1, SEC61B, INHBB, ABHD12B, IL1R2, PLAU,
PLA2G3, PARD6B, TESC, F3, TMEM164, THBS1, RBM15B, TMSB15A, TGFBR3, VLDLR, PPP1R1B, ADRB2, KCNE3, VGLL1, TUBA1A, RASL11B, LEMD1, BCHE, CLIC5, PODXL2, PRR11, IGDCC4, TIMP2, TAGLN2, CREBL2,
CNN2, AUH, AJAP1, ITGB8, ANO1, SPAG4, NETO2, GAN, BAMBI, POLR2I, KIF15, LRRC32, KIF20A, SCD, DCAKD, ARRDC3, NCEH1, CCDC51, CDC25C, POLR3GL, PTBP2, CYB5R3, CDKN2C, LGR5, RGS20,
DIRAS3, CCNF, AURKB, MAP3K14, MFAP5, MALT1, CDKN1C, MEX3D, S100A3, FAM43A, HBEGF, TNFRSF12A, MAPK3, PCDHB6, CROT, MARCKS, WTIP, BIK, DRAM1, FADS2, SLC25A39, RHPN2, TAF10, STC1, CAP2,
SOCS2, DGKH, GPRC5A, SLAIN1, PSEN2, GUK1, PLA2G4A, BMP4, MAL, FAM174C, DNM3, COX6A1, SDC2, TPM1, AHCYL1, OSTM1, DOCK11, MFGE8, ACSM3, CCNK, TRAF7, KRT8, CAV2, ALDH6A1, CENPE,
TRIM28, BCKDK, MAP2K6, MYCN, DUSP5, MYOF, TMEM216, CDA, RAB25, AXL, S100A10, MMACHC, LCN2, LNPEP, RND3, CCDC6, GADD45A, SHISA3, MYBL2, CPLX3, ICA1, AARS1, CSPG5, SERPINE1, FTL,
HAGH, GTSE1, PYGB, C1QTNF3, TMT1A, ZNF738, PRPS2, ACAD9, KLHL2, HINT2, MSRB3, SLC37A1, MUC4, CDH6, SQLE, NDUFB7, PRKAG2, JMJD8, LONP1, SLC2A1, ENTREP3, SOX4, CDK2AP2, EHD1, SKIL,
PEX39, CETN3, SMARCAL1, GFOD1, SMARCD2, IGFBP6, FOS, BLCAP, CPXM1, ARL5B, COTL1, CD276, SAT1, TTC28, YOD1, RBP2, NUP62CL, SLC6A12, AMOTL2, PRIM1, SEMA3D, PZP, NT5E, NT5DC2, SLPI,
PCYOX1L, ZNF204P, RFX5, KIAA1191, PIGO, PCDHB5, RABAC1, UBN2, MRPS6, LEFTY1, BIRC3, VSNL1, C4orf46, AVIL, CMTM3, RHOD, FREM2, FGF19, YIPF5, USP40, UROD, B4GALT3, ZNF114, TMEM38A, TBL3,
ADAMTS1, STRN, CENPF, KDSR, NR2F6, ZNF860, RNF217, PRSS8, RIBC2, SFXN2, FUT2, MKI67, NOSTRIN, GSTA4, WDR18, SAMD8, RARRES2, SLC6A15, SERPINF1, PCP4, EDN2, NUSAP1, PROM1, PAWR, APOE,
ASPM, FKBP14, GMFB, GADD45GIP1, CRYAB, HMG20B, TMEM54, HMGN5, SAV1, DPM2, SLC35F5, DGKD, NAXE, TSPAN12, DDX10, CABLES2, TMEM42, CRIM1, KRT80, ARRDC4, HGD, UNC45A, PDCD4, KIF14, PCDHB2,
KIF18A, PRTG, SGPP1, P2RX4, TCTN2, DLGAP5, TMEM187, KRT13, CEP43, OS9, SEMA3F, FBXO27, PTPRG, SH2D4A, BEND5, CLIC3, STX10, BTBD16, EZH2, SKP2, MCRS1, TPX2, PCK2, UGCG, ZBED3,
SNHG9, ATOX1, SLC33A2, EFNA1, LRRFIP2, SCAP, ATMIN, PLEKHO1, EHHADH, TBC1D2, PSMF1, SVIL, LIX1L, DRC9, TGFBI, WDR54, TAOK1, DNAJC14, POT1, MAPK6, RDH11, RGS2, ST6GALNAC4, MLLT11, FBXO5,
TRHDE, LRRC69, SEMA6A, GALNT2, ATP6V1E2, KRTCAP3, NTAN1, ITGAV, EIF3L, PIGK, MID1IP1, CKAP2L, MOSPD3, LRAT, PRAF2, ASAP2, GMPPB, LAMA3, DENND11, MBD3, NEK2, GDPD5, RNFT2, SLC10A4, HDLBP,
ALPP, HSD17B8, KRT15, EZR, GALNT6, PANX1, UBE2E2, EXO1, CRNDE, KRT5, RRAS2, KIF2C, C18orf54, PTPN14, AEN, PFKFB2, ANXA3, AP1B1, NKIRAS1, HJURP, LONRF3, PIGU, FSTL3, FADS3, ADAM15,
H2BC5, SCD5, TNFRSF10D, CAPS, KLF13, SPC25, RBMS1, SLC20A2, LRP5, PCDHB14, ATG13, PTGES2, TMEM123, PITRM1, DCDC2, TBC1D19, SOCS1, FADS1, RBM12, NUPR1, MEOX1, GJB3, ADAMTS19, PELI1, ZMAT3,
MXRA5, SMARCA4, SGMS1, LBH, ANGPTL4, DENND2A, UCP2, FURIN, WDR83, CHST14, KNTC1, LRRC17, HSD17B11, FOXM1, E2F8, NGEF, CEP152, PLAUR, PNKP, TRIB2, TBCK, TUBE1, MAMDC2, MYL5, ONECUT2,
ST6GAL1, CCNG2, RNASE4, H2BC4, SLC30A1, NDUFAF3, APBA2, CALD1, TSPAN4, SPTLC2, NT5C2, ASCC1, TUBG1, RABEPK, APPBP2, EPPK1, COPE, WIPI2, FGFBP1, KCNS3, ETFB, DPH2, FAM199X, CHMP2A, PDP1,
AGR2, CLGN, TDRKH, IFI6, CYFIP2, SMAD6, BOLA1, USP43, MPND, WWC2, SFT2D3, E2F6, BCAR3, KRT4, ADCY9, LRP4, ASL, WBP11, ZC3H6, HOXA10, ID2, SOX8, SEC14L1, ERRFI1, BIN1,
SLCO4C1, ARRB2, NHLRC3, NMU, MBTPS1, SYNGR3, PANK3, CDC37L1, NPR3, ERP27, CDH18, FAM107B, MYO1D, PRSS23, PSRC1, LTV1, NTAQ1, KIFC1, SPAG1, PLCG2, EGFL7, HIBADH, PI4K2B, ETF1, PTGFRN
